Brd2 Myc Programs Osteoclast GSE160834 2
Mus musculus, Enrichr library RNAseq Automatic GEO Signatures Mouse

Study: GSE160834
Set type: genes differentially expressed between conditions of a GEO RNA-seq study

Up-regulated or higher (250):
Pa2g4 Tcof1 Gm18561 Spcs3 Gm21854 Pop1 Polr2h Parvb St6galnac4 Icam1 Bpnt1 Ube2t Dis3 Mcm10 Phf10 Smt3h2-ps4 Lyar Pif1 Hook2 Timm17a 1700012B09Rik Birc3 Utp4 Nsun2 Bbs9
Ddx21 Ifi202b Prss50 Pip5k1b Crtam Arhgap23 Trip10 Cadm2 Mybbp1a Sema4b Ghr Slc45a3 Hsp90aa1 Traf2 Ehd2 Cldnd1 Nfkbie Rab11fip1 Abi1 Sinhcaf Rap1b Ube2f Txnrd3 Ocstamp Gemin5
Rcl1 Top1mt Shmt1 Rrp12 Psmd8 Wdr46 Nos2 Twnk Adgrl2 Abcb4 Zswim4 Slc11a2 Cmss1 Sntb2 Pip5k1a Fam133b Cpne2 Epn2 Vegfc Cacybp Wdr89 Npc2 Lims2 M6pr Mybl2
Xylb Clec2d Tcp1 Rapgef1 Mvp Btg3 Nr1d1 Npl Pxdn Bend3 Sik3 Ptpn22 Myc Insl6 Naa25 Sec11c Acvr2b Pkd1l1 C9orf72 Stxbp3 Gpr68 Aebp1 Nfkbia Smyd5 Mmp14
Zfp560 Dusp5 Ebna1bp2 Dennd5b Edil3 Chrm4 Bcar1 Gm20768 AIM1 Scin Rala Gtpbp10 Il34 Nasp Gm20517 Mthfd2 Fkbp11 Gart Rbm19 Ppp2r3a Vti1b Rnf19b S100a10 Plekho2 Dcaf1
Trmt10a Nmd3 Jdp2 Cbx3-ps7 Gja1 Tubb6 Tdg-ps2 Gstt3 Nckap1 Tjp2 Polk Cabin1 Psmd10 Orc2 Kars1 Cd82 Impdh2 Myef2 Hspd1 Rassf8 Ppm1l Traf1 Mettl16 Hmga1b Igsf3
Src Ifrd2 Tcam1 Hacd1 Enpp2 1700109H08Rik Nfkb2 Gbp7 Cox17 Lars1 Kif3c Ppp1r12b Stambpl1 Flrt2 Cth Ipo4 Dlg2 Ehd1 Serpinb7 Hmga1 Bcl2l15 Cluh Dcstamp Magohb Atp6ap2
Tdrkh Vgf Vegfa Wdr55 Slfn3 Hmx3 Bdh2 Wdr43 Atg4a Ktn1 Mycl Serpinb6b Nolc1 Nudcd1 Gm28539 Ccl9 Mak16 Ppp1r2 Mrpl52 Ftsj3 Atp6v0c Nrp2 Tnc Pum3 Dnmt3a
Zc3h3 Gtf2h1 Mrto4 Fam204a Ppp2r3c Chek1 Psma5 Wdr77 Hsp90ab1 Mtdh Antxr2 Il15 Acy1 Polr1b Sms Dmwd Il2rg Fosl1 Rgs16 Abhd14a Fosl2 Ptpn12 Relb Septin9 Gstt4
Rad23b Cd274 Gtf3c5 Bhlhe40 Kdm6b Pja1 Srgap3 Gm8624 Phyhd1 GM20388 Flacc1 Rgs8 Pkn3 Tpm1 Nkain1 Hk2 Enpp4 Fndc7 Eif2b1 Zpr1 Eif2b3 Gpr132 Ddt Gm19026 Cdc42ep2

Down-regulated or lower (250):
Tnfrsf1b, Slc44a2, Acox3, Sema4a, Amz1, Ttc7, Arrb1, Eps8, Rubcnl, Tlr13, Ptgs1, Htra4, Tspan13, Dgkg, Sirpa, Cerk, Tmt1a, Ighm, Ppt1, Itpkb, Cd101, AC133103.1, Alpk1, Ncf2, 9930111J21Rik2,
Arhgap45, Cbfa2t3, Tgfbi, H1f2, Slc36a1, Zdhhc14, Plxdc1, Dhrs3, Aopep, A930018M24Rik, Bhlhe41, Fcgr3, Lats2, Golm1, Clec10a, Pik3r6, Retreg1, Cd33, Irf8, Adap2, Rnf180, Traf3ip3, Rin2, Rassf4, Hdgfl3, Arsb,
Cdc42ep3, Smim14, Lipa, Cav2, Abcc3, Adgre5, Cytip, Cped1, Rassf2, Htr1b, Tlr9, Cd300c, Rgs2, Nceh1, Tifa, Il17ra, Tpd52, Man2b1, Ndrg1, Lifr, Vipr1, Plau, St3gal6, Trp53i11, Ifnar2,
Cd276, Pmp22, AB124611, Psme2b, Ggta1, Nt5e, Ikbke, Cxcr4, Tasl, Kif21b, Nqo2, Ckb, Bin2, Csf2rb, Sp140l2, Ptprc, Fam107b, Plekhh2, Lgmn, Ncoa3, Lrrc8c, Megf9, P2ry12, Lyl1, Rab11fip5,
Xdh, Abcd2, Cysltr1, C5ar2, Arl11, Castor2, Dse, Iqsec2, Tifab, Alox5, St6gal1, Slc8a1, Gdpd5, Inpp5d, Dstyk, Arhgap15, Tpcn1, Icosl, Ceacam1, Ptger4, AC168977.1, Prtg, Rassf5, Tlr7, Sp140,
Anxa3, Ncf1, Pald1, Mafb, Slc12a6, Card11, Cd300ld, Sting1, Tmem273, Hpgd, 9930111J21Rik1, C5ar1, Cd300c2, Snx24, Hfe, Lrp1, Sorl1, Cacna1d, Arhgap26, Rbm43, Vsir, Ighj1, Plxnc1, Pik3cg, 2510009E07Rik,
Lhfpl2, Nrp1, Cpt1a, Camk1, Tgfbr2, Plin2, As3mt, Mfsd6, Rnase4, Pros1, Nectin3, Il18rap, Arap3, Milr1, Ogfrl1, Sla, Themis2, Mxd4, Nlrp1b, Plekhg5, Hacd4, Map3k9, Irak3, Sh3bp5, CR936839.1,
Bsn, Akna, Cd300lf, Pbxip1, Gnpda1, Mgst2, Klf4, Septin6, Naip2, Arhgap17, Clec4a3, Evl, Rhoq, Hk3, Fes, Ly86, P2rx7, 2900026A02Rik, Cadm1, C130050O18Rik, Cfh, Neurl3, Gcnt1, Tlr8, Msrb1,
Sgk1, Gpr183, Mpeg1, Hpgds, Nlrp10, Tm6sf1, Atf3, Map3k5, Cd24a, Gamt, Col15a1, S1pr1, Rcsd1, Lrrc75a, Ppard, Tlr4, Otulinl, Als2cl, Eya4, Fyb1, Cnr2, Laptm5, Pip4k2a, Tmsb4x, Zfp385a,
Tnfaip2, Havcr2, Arl4c, Ptpra, C3ar1, Kif5c, Itgb5, Rarg, Kank2, Ptk2b, Il10ra, Notch1, Add3, Il13ra1, Icos, Emp1, Xirp1, Cx3cr1, Ppfia4, Klf13, Lpcat2, Mef2c, Niban1, Rab3il1
